BRD-K14788918_-666_HA1E_6.0_h_10.0_um
Homo sapiens, Harmonizome dataset LINCS L1000 CMAP Signatures of Differentially Expressed Genes for Small Molecules

Set type: small molecule perturbation
Association: gene-small molecule associations by differential expression of gene following small molecule perturbation
Measurement: gene expression by L1000 assay

Increased expression (84):
1060P11.3 ABCC1 ADM AK4 ALDOC BASP1 BHLHE40 BNIP3 BNIP3L CA9 CD55 CLU COBL COL9A3 COXFA4L2 CPS1 CRLF1 CSNK1E CYB5R2 DDIT4 DEGS1 DNAJB2 DNAJC12 DUSP3 EGLN3
ENO2 FGFR3 HILPDA HK2 IGFBP3 ISG20 KDM3A KRT17 LAPTM4B LITAF MAP1B MAP7 MBP MMP12 MSLN MTSS1 MUC5B MXI1 NDRG1 NEBL NNMT P4HA1 P4HA2 PCSK6 PERP
PFKFB3 PGK1 PGM1 PLOD2 PLPP2 PMP22 PRKCZ PTP4A1 RNMT RPS4Y1 SCD SEL1L3 SERPINB5 SERPINE2 SIK1 SLC16A3 SLC2A1 SLC2A3 SLC38A1 SLC39A8 SPAG4 STC1 STC2 TBC1D9B TFRC
TIMP1 TLCD3A TMEM45A TNFAIP3 TPD52 TUBA4A VAV3 VEGFA WFDC2

Decreased expression (48):
IFI16, MEIS2, DKK1, PLAAT4, XIST, NID1, HOXA10, EPS8, HPGD, GBP2, ADGRE5, CCNA2, CNN3, LYZ, IGL, H2AC6, CD8A, MDK, IGHM, PALMD, PLK1, MSANTD2, POSTN, THBS1, GULP1,
MARCKS, SYT1, CDKN1B, GBP1, HOXA5, DLGAP5, PTX3, ARMCX1, GAS1, G0S2, JPT1, FBXL12, PRRX1, CCL5, TLE1, PEG10, NR2F2, RHOBTB3, DAPK1, CXCL12, LPAR6, CDC20, LAMB1
